Set: Pentamidine (isethionate)_SW 1271
Species: Homo sapiens
Database: Harmonizome dataset Tahoe Therapeutics Tahoe 100M Perturbation Atlas
Description: Pentamidine (isethionate) perturbation in SW 1271 cell line (Tahoe Therapeutics)
Set type: drug perturbation
Association: gene-drug perturbation associations by differential expression of gene following drug perturbation
Measurement: gene expression by RNA-seq

Increased expression (100):
HSP90AB1, FMNL2, ZNF292, YBX3, PABPC1, RSRC2, TAF1D, UACA, P4HA1, GLS2, GOLGA4, IFIH1, RTN4, DSCAM, FN1, CHD1, PTMA, VIM, HILPDA, ABL1, ANKRD36C, PDGFA, EEF2, HNRNPH1, PBX3,
TAF15, FAM13A, MT2A, ESYT2, ZC3HAV1, ANKRD12, TSC22D2, RPL26, CAPRIN2, DGKD, ETS1, TENT2, PRRC2C, RPL14, JMJD1C, HELZ, RASA2, SPARC, MCL1, NAMPT, TM9SF2, FNBP4, VPS13A, STAT1, SREK1,
PDE4D, TOP2A, PAWR, POLR2A, B2M, NPM1, NAP1L1, DENND4A, ITGA2, PNISR, ATP13A3, RPS17, KTN1, CTNND1, UGCG, TBK1, MACF1, HNRNPA1, AFF1, CEP290, ZNF160, RNF216, COL1A1, RPS4X, CEP192,
STAM2, ADM, RPL5, ANKRD37, FBXL20, ELL2, ERC2, WNK1, AHCTF1, PTK2, NKTR, ARIH1, DERA, ASAP2, DCBLD1, UBE2B, CEP250, ELP2, TMEM245, RPS2, GIGYF2, SPRED2, CTR9, RPL37A, DDX18

Decreased expression (100):
- GAPDH (glyceraldehyde-3-phosphate dehydrogenase)
- TMSB10 (thymosin beta 10)
- AHNAK (AHNAK nucleoprotein)
- LOC112694756 (uncharaterized LOC112694756)
- ZBTB20 (zinc finger and BTB domain containing 20)
- HMGA2 (high mobility group AT-hook 2)
- TRIO (trio Rho guanine nucleotide exchange factor)
- TPT1 (tumor protein, translationally-controlled 1)
- SERPINE2 (serpin family E member 2)
- MTHFD1L (methylenetetrahydrofolate dehydrogenase (NADP+ dependent) 1 like)
- SMURF2 (SMAD specific E3 ubiquitin protein ligase 2)
- HSPA5 (heat shock protein family A (Hsp70) member 5)
- MAP1B (microtubule associated protein 1B)
- TIMP1 (TIMP metallopeptidase inhibitor 1)
- CANX (calnexin)
- CD55 (CD55 molecule (Cromer blood group))
- PLOD2 (procollagen-lysine,2-oxoglutarate 5-dioxygenase 2)
- YWHAZ (tyrosine 3-monooxygenase/tryptophan 5-monooxygenase activation protein zeta)
- POTEF (POTE ankyrin domain family member F)
- CD44 (CD44 molecule (IN blood group))
- YWHAB (tyrosine 3-monooxygenase/tryptophan 5-monooxygenase activation protein beta)
- TPI1 (triosephosphate isomerase 1)
- SEPTIN9 (septin 9)
- CLIP1 (CAP-Gly domain containing linker protein 1)
- PNRC1 (proline rich nuclear receptor coactivator 1)
- SH3KBP1 (SH3 domain containing kinase binding protein 1)
- TMEM14B (transmembrane protein 14B)
- KDM4B (lysine demethylase 4B)
- PODXL (podocalyxin like)
- DDX5 (DEAD-box helicase 5)
- KCNMA1 (potassium calcium-activated channel subfamily M alpha 1)
- ATF7IP (activating transcription factor 7 interacting protein)
- ATM (ATM serine/threonine kinase)
- IL6ST (interleukin 6 cytokine family signal transducer)
- USP34 (ubiquitin specific peptidase 34)
- ZNF609 (zinc finger protein 609)
- PALM2AKAP2 (PALM2 and AKAP2 fusion)
- PMEPA1 (prostate transmembrane protein, androgen induced 1)
- SMYD3 (SET and MYND domain containing 3)
- AKT3 (AKT serine/threonine kinase 3)
- TAOK1 (TAO kinase 1)
- HSP90AA1 (heat shock protein 90 alpha family class A member 1)
- PCED1B (PC-esterase domain containing 1B)
- ACER3 (alkaline ceramidase 3)
- BIRC2 (baculoviral IAP repeat containing 2)
- NRG1 (neuregulin 1)
- MARCKS (myristoylated alanine rich protein kinase C substrate)
- GSK3B (glycogen synthase kinase 3 beta)
- ARHGAP5 (Rho GTPase activating protein 5)
- FBXL7 (F-box and leucine rich repeat protein 7)
- FARP1 (FERM, ARH/RhoGEF and pleckstrin domain protein 1)
- FBXL2 (F-box and leucine rich repeat protein 2)
- COL5A1 (collagen type V alpha 1 chain)
- PHLDB2 (pleckstrin homology like domain family B member 2)
- SMURF1 (SMAD specific E3 ubiquitin protein ligase 1)
- FBXL17 (F-box and leucine rich repeat protein 17)
- RDX (radixin)
- IMMP2L (inner mitochondrial membrane peptidase subunit 2)
- RPL19 (ribosomal protein L19)
- CBL (Cbl proto-oncogene)
- ANO6 (anoctamin 6)
- RRAS2 (RAS related 2)
- FMN1 (formin 1)
- SLC38A2 (solute carrier family 38 member 2)
- SBF2 (SET binding factor 2)
- TUBB4B (tubulin beta 4B class IVb)
- ANKRD11 (ankyrin repeat domain 11)
- APOLD1 (apolipoprotein L domain containing 1)
- PLEC (plectin)
- BRIP1 (BRCA1 interacting DNA helicase 1)
- KPNB1 (karyopherin subunit beta 1)
- ZC3H12B (zinc finger CCCH-type containing 12B)
- GPATCH8 (G-patch domain containing 8)
- AGAP1 (ArfGAP with GTPase domain, ankyrin repeat and PH domain 1)
- THBS1 (thrombospondin 1)
- DST (dystonin)
- BMPR2 (bone morphogenetic protein receptor type 2)
- RPS19 (ribosomal protein S19)
- GNB1 (G protein subunit beta 1)
- TMEM123 (transmembrane protein 123)
- UGGT2 (UDP-glucose glycoprotein glucosyltransferase 2)
- ARF1 (ARF GTPase 1)
- UBB (ubiquitin B)
- PPP3CA (protein phosphatase 3 catalytic subunit alpha)
- BICD1 (BICD cargo adaptor 1)
- IARS1 (isoleucyl-tRNA synthetase 1)
- TBC1D5 (TBC1 domain family member 5)
- BMERB1 (bMERB domain containing 1)
- PTPRG (protein tyrosine phosphatase receptor type G)
- RAI14 (retinoic acid induced 14)
- INTS6 (integrator complex subunit 6)
- DOCK3 (dedicator of cytokinesis 3)
- HNRNPD (heterogeneous nuclear ribonucleoprotein D)
- ZFHX3 (zinc finger homeobox 3)
- TM4SF1 (transmembrane 4 L six family member 1)
- STXBP5 (syntaxin binding protein 5)
- S100A10 (S100 calcium binding protein A10)
- UBXN2A (UBX domain protein 2A)
- DENND1A (DENN domain containing 1A)
- TRIM37 (tripartite motif containing 37)
